Organism: Homo sapiens
Source: Harmonizome dataset GEO Signatures of Differentially Expressed Genes for Kinase Perturbations
Set type: kinase perturbation
Association: gene-kinase associations by differential expression of gene following perturbation of kinase
Measurement: gene expression by microarray

Increased expression (300):
HSPA8, RPS12, RPL15, CCT6A, ARPIN, AGPAT3, APMAP, PPP2R2D, NFYA, KLHL28, ALG2, DNAL1, RPS27, DDX39B, MAGT1, SFT2D1, KSR1, DDX23, NAXD, PDCD10, TACO1, C1orf216, ZNF567, CHN1, NKAPD1,
NCOR1, DRAM1, NPR2, LRRK1, RPL14, DYNC1H1, DTWD1, FAHD1, RUFY2, SPCS2, DNAJB12, BRD10, RPL18A, AAGAB, SF3B6, FUT4, C8orf76, SNX16, THOC7, ASF1A, CDR2L, SMYD5, STAC, BCL6, MYO19,
SDHAF2, PTPRF, COQ8A, POLG, KATNB1, FTH1, CHCHD2, DBN1, GLA, SRP19, RPL7, PRKX, ELP3, ARL8B, TGOLN2, PTPRD, UBE2D4, CERS6, ATP6V0B, SLC1A7, NKIRAS1, USP37, ALG9, NR4A1, LMO4,
WDR19, EGR1, ZNF266, KNL1, MIR124-1HG, FGF6, CNOT8, PSMA7, CHMP5, GARRE1, SLC25A3, LTB4R2, ACAT1, ERRFI1, CCT4, ERCC4, TPM1, FUBP1, RFK, NR3C2, PRR14, APBA1, PALS1, BCORL1, PTPN13,
TMSB4X, EFNA3, SF3B1, DLAT, PRKAR1B, ST6GALNAC6, TXN2, CASC3, EDNRB, SPOUT1, NDUFS3, MYG1, RPS24, MED17, AUP1, C1QBP, COQ10A, WWTR1, PRPF18, CASP9, TFAM, CCDC107, METTL9, TMEM237, CAMK2D,
SNX1, TFAP2A-AS1, OSER1, SLC12A6, SIRT1, PPP2R2A, TTLL2, OIP5-AS1, CDK5, TMEM260, TEFM, KDM5A, FIG4, MPND, SLC23A2, EMD, STK32B, MRPL1, ST8SIA4, NUDT2, MEFV, TYW2, DNAI1, PTK7, PYURF,
CDH15, CLDN16, POLR3C, PTMS, CHD8, NDUFS5, EZH2, NRN1, TMEM170A, NFS1, TSSK1A, DUSP15, SLC35D2, FIP1L1, ZSCAN2, EPC2, BRWD1, GALNT11, PPM1G, ISCA2, ZNF385D, BTAF1, RBM7, DNTTIP1, FZR1,
SYNGR1, CFAP300, HNRNPR, REEP4, DCAF8, RBM38, LRRC23, INTS4, SRGAP2, RARS1, MRPL10, GUSBP4, SAXO6, DHX37, AFF4, ECI1, ATP5PO, POMT2, DCUN1D3, WWC2, PPP1R8, SMARCC2, CHRNA3, STAG3, CTTNBP2NL,
GON7, ANKH, CRTC3, ZNF143, KMT5C, CRYZL1, CDK4, PGS1, VMA12, MGA, UCA1, DNAJC24, PHIP, FXR1, RBM22, TRIP12, SCAF11, ZNF783, TMPRSS5, FBXO21, MBD4, PPP1R16A, PRRC2B, MUS81, RPL41,
POGLUT1, STRIP2, C9orf78, PRDX2, RABGAP1, HOXB4, PLD2, NUDC, ALDH16A1, BTBD3, ERMARD, CCDC43, EPM2AIP1, RRAGC, HPS6, CTDSPL, ABCB7, IKBKG, MFNG, SAV1, LSM3, SOX4, RSL24D1, RRH, FNTA,
PAFAH1B1, NEMF, ZSCAN9, POGK, SLX1B, DYRK1A, TM2D2, CEP89, SLC9A9, COA7, SARAF, CHAC1, PDGFRA, SLC30A4, MRFAP1, ZNF668, CSRP1, TM7SF3, NMRAL1, TMEM98, SNX9, NDUFA9P1, NLGN4Y, PSMA1, ZNF689,
CCNT2, DKFZP586I1420, NDUFAB1, CHML, IRAK1, SF3B5, RPS3, HHIP, IFT56, CTNNA3, TPBG, RGS19, PEX11A, SERF1A, POLR3A, BAG1, TMEM68, TRIM27, RPGRIP1L, SETD1B, CDK12, SHROOM2, PER1, LSG1, PPP2R5C

Decreased expression (300):
EMC4, IFT22, BMP2K, RPUSD4, PRDX1, ZYG11B, RPL32, COX5A, BTRC, ARHGDIB, EEF2K, WDR77, TIPRL, SNRPA1, ANKRD27, SMUG1, PAGR1, KCTD10, RAC1, PTPRA, RCN2, TIGAR, PTP4A2, EIF4E2, SMIM19,
OGFOD3, TMEM234, NTN3, EBPL, EBAG9, RPL38, VRK3, VPS35L, LARGE1, UBE2D2, SLC4A1AP, METRNL, TBP, SORBS2, RCCD1, TXNDC11, LGALS8, FOXK2, SPRYD7, ADIPOR2, ACHE, ASB3, SAMM50, MUL1, NDST1,
STEEP1, XCL1, NAA10, NFX1, NME6, NUP54, KIAA1191, SLC35B3, CMAS, DDX1, EED, PTPRE, DDT, TYMS, TBPL1, ZNRF3, NPLOC4, PLEK, MAP3K7, STX1A, CCNYL1, FGF5, ZBTB20, CSTF3, ATP6V1A,
RPS11, PRDM1, INKA2, KDELR2, PI4KB, HSPA1L, NFYC, PPP2R3C, CETN2, KDELR3, ZNF207, SLC43A1, TRMT13, NCBP2AS2, ZNF586, MYLK, CXorf38, SCO1, DPY19L1, TSPAN3, CENPP, PDLIM4, TMED7, RER1, NANS,
SAR1A, POLA2, CDADC1, PLEKHG4, CASP7, LRPAP1, ASCL3, SYNCRIP, ABCF2, STX6, TRIM33, PDCD7, ARMCX3, TRMT6, SLC22A4, CD63, FOXN3, FERRY3, TDP1, LYSMD4, SLC25A42, ARL3, NUMBL, ALG14, GPN2,
CLN6, INF2, RPS13, PRPS1, TEAD4, PRELID3A, UBE3A, RFXANK, PECAM1, MED12, CTNNA1, RTRAF, PIGF, PAICS, KANSL1L, MYOM3, DHX35, CCN2, RXYLT1, ATXN3, CLPP, STX8, SOX7, TMA7, SLC30A10,
PSMG1, LMNA, ENOX2, EXOC6B, ARL5B, EPS8L3, STIL, TMED4, CFL2, RRM2B, CUTA, RPS16, COG2, F12, CCDC6, TPST2, AURKA, DAP3, CDKL3, RBM27, UQCRH, IGFBP7, MRPL52, ARL6IP1, GTF2H3,
RPL10A, ERCC8, F9, SSBP3, ELP4, NCOA1, TNS2, CREB3L2, TREH, UQCRQ, EPHB4, LIN28A, E2F4, TTC17, STK38, WDR13, DDX6, ESYT2, TGM1, CHST14, IDH3A, PSMA5, FYRD1, MAPKAP1, PSMB1,
PMM2, DYM, OSTF1, ARFGAP3, NUP42, TTC13, ZNF395, PLPP1, ARNT, PSMD11, ESAM, H4C5, ASB8, INPP4A, FAF2, SASS6, NIT1, RPL13P5, TMEM185B, IQSEC1, ADGRL1, WIPI1, ZNF614, SSR1, MPI,
DTD1, RBM23, MPC1, EMSY, TIMP2, OXCT1, PSMD1, PRICKLE1, FAM149B1, ORAI1, MATN3, GDF9, ARMC10, ZBTB5, NUP62, ACOT13, SIRPA, RAD54L, KCNQ4, KDM5C, HIPK2, AMD1, CDS2, ARF4, TLR4,
RHOF, MRPL44, ZBTB47, PARL, GNB5, NOTCH1, BRD3, WDFY1, ADCY3, NAB2, HSD17B10, TSPAN9, NFIB, GUK1, ARHGAP24, TNK2, THEM4, LYSMD1, RNF7, MEIS1, MTDH, GIGYF2, PCLO, RHBDF1, COPZ2,
PANK1, IER3, CST8, MRPS10, EZR, FDX1, EIF2AK4, ACTR8, CALU, MR1, RTCB, DECR2, NAB1, PIK3R1, ZBTB22, PPM1F, RAPGEF3, NEK9, MAFG, EP400, YY1, SLC35D4, SOX8, STRBP, SGCE

Set: CDK10_knockdown_116_GSE27869
Study: GSE27869
Link: http://www.ncbi.nlm.nih.gov/geo/query/acc.cgi?acc=GSE27869
